Gene set: Γ2 Ampk Obesity Reduces GSE73436 1
Species: Mus musculus
Database: Enrichr library RNAseq Automatic GEO Signatures Mouse
Study: GSE73436
Set type: genes differentially expressed between conditions of a GEO RNA-seq study

Up-regulated or higher (250):
Arhgef25, Rps27l, Slc14a2, Cdkl1, Stard6, Arsk, Gadd45gip1, Shtn1, Rps24, Gls2, Fam163b, Rpl24, Morn1, Snf8, Pim3, Cox7a2l, Nts, Col4a6, Hipk4, Slc6a3, Glt8d2, Rp2, Fbxo6, Ikzf1, Mrpl14,
Irf8, Ndufs6, Inava, Ufc1, Bola2, Apoe, Cimip2a, Clpp, Slc20a2, Nipsnap2, Gm9923, Mt1, Iba57, Mrpl33, Nr4a3, Cfp, Fis1, Rtl1, Antkmt, Etfb, Ndufb10, Prdm12, Kcnd1, Rpl14, Rpl18a,
Ap4s1, Rpl9-ps7, Snrnp40, Fth1, Rpl18, Glrx, Kcnk1, Gm9299, Rpl28-ps1, Prkd3, Thoc1, Efhd1, Cnp, Gm9625, Sap18, Rpl8, Zfp968-ps, Naa38, Rpl11, mt-Nd3, Tnfsf13b, Letmd1, Gal, Rpl27a, Synj2,
Rps12-ps3, Npc2, Rpl23, D8Ertd738e, Fam3a, Itga7, Aldh3b1, Pink1, Polr1c, Tmem88, Rpl37a, Cwc27, Tuba4a, Cinp, Rps23, Ift27, Myrf, Enpp2, Ncaph2, Rpl19, Mis12, Kcng4, Abcc3, Eef1g, Gpr161,
Uqcc3, Arid3b, Lmna, Metap2, Aebp2, Cyren, Rpl13a, Esrra, Fastkd3, Mt2, Ndufa13, Hebp1, Zbed6, Ndufa12, Dxo, Uqcrh, Ednrb, Rpl37, St3gal1, Cpne4, Harbi1, Rpl30, Psmb6, Rps26, Bcorl1,
Pstpip2, Polr2f, Pter, Drc1, Plekhf1, Tst, AI413582, Mindy4, Gm4332, Ckb, Ptk2b, Spred2, Mrps10, Laptm5, Zfp7, Gm8730, Rpl5, Mchr1, Jtb, Ercc1, Fez1, Ciao3, Fads1, Chat, Mtrnr2l7,
Pebp1, Gm14176, Eef1b2, Rpl12, Rbbp8, Jmjd7, Atp5mc1, Supt4a, C1qa, Ndufa1, Adat3, Gm7336, Fbxl19, Pomp, Frat2, Gjb1, Rpl21, Cplx2, Adra1a, Nkx6-2, mt-Co2, Trf, Fa2h, Ssr4, Sprn,
Phkg1, Tmem158, Slc2a4, Pomc, Cartpt, Gm15446, Sp9, Micos13, Cox5b, Mrpl1, Plpp1, Coa3, Dnajc2, Prdx5, Leprot, Bex3, Ndufb5, Trappc6a, Pde7b, Hexb, Sft2d1, Pfdn5, Syt12, Fau, Rps21,
Th, Asah2, Rps2, Thap4, Ccdc162, Rab40b, Cd72, Rps9, Gm10275, Rassf4, Taf11, Rps14, Tango2, Cnih3, Mthfd1l, Mrps18b, Rps7, Mcrip1, Pigh, AK010878, Cgref1, Rpl39, Bcas1, Sh2d5, Myo18b,
Inpp5k, Gm9843, Wee1, Gm3055, Uox, Bcl11a, Myo3b, Rpl36, Mrps26, Vma12, Egr1, Mrpl51, Slc30a2, Nms, Bok, Mvd, Six6, Uqcrq, Gfus, Akna, Rpl7a, Rps25, BC030500, Ppil6, Gm8355

Down-regulated or lower (250):
2900026A02Rik, Acp2, Actn1, Adgra3, Adgrl1, Adgrv1, Adhfe1, Agbl5, Ago2, Anapc1, Ano7, Aoc3, Ap1g1, Arf1, Arl10, Arl4c, Arrdc3, Asb18, Atp6-ps, Atp6v0c-ps2, Axin1, Bak1, Barhl2, Bmi1, Bmyc,
Brs3, Cabin1, Hpca, Cacna1g, Camsap3, Cant1, Carm1, Cavin1, Cbl, Cbln2, Ccdc177, Ccdc186, Cd46, Cd59a, Cdk8, Cdr1, Celf2, Cep170b, Cgnl1, Cmtm6, Cnot7, Cnr1, Cntn4, Col1a2, Creb3l2,
Crim1, Crym, Csrnp3, Cybrd1, Cyp26b1, Cysrt1, D430041D05Rik, D830030K20Rik, Dagla, Dbt, Dclk3, Ddx17, Dgkd, Dhx15, Dhx57, Diaph1, Dlx5, Dnah7b, Dnajc14, Dpm1, Drp2, Dusp16, Dusp6, Dut, Efna5,
Efnb2, Eif4enif1, Elavl1, Elf1, Enc1, Entrep3, Ephb2, Exoc6b, Ext2, Fam171a1, Fam177a, Fam76b, Flywch1, Frmpd4, Ftsj1, FUT10, Fzd5, Galnt11, Gas6, Gask1a, Gm10039, GM10718, Gm14325, Gm16485, GM17305,
Gm19026, Gm19587, Gm20775, Gm26965, Gm45194, Gm4767, Gphr, Gpr101, Gpr50, Grik4, Grm8, H3c15, Hbs1l, Heatr6, Hsdl2, Hsf2, Igf1, Igfbp7, Ints15, Irf1, Itfg2, Itga3, Ivns1abp, Jrk, Kansl1,
Kcnh4, Elk1, Khsrp, Kmt2d, Lime1, Lmtk3, Lrba, Lrrc20, Lrrc41, Lum, Ly6c1, Mapk8, Mark3, Lpcat4, Mcur1, Mdga2, Mecom, Med20, Midn, Mki67, Mllt3, Mnt, Moap1, Mrpl50, Msi2,
Ncbp2, Ncoa5, Ndst3, Nek10, Nrf1, Nkd2, Nolc1, Numbl, Nup153, Opa3, Otud5, Pcdh7, Pcdha11, Pcdhgc5, Pcsk1, Pcsk7, Pde4b, Pdzd8, Peg10, Phip, Plcxd3, Pou3f4, Ppara, Qrich1, Rab11fip2,
Rab4a, Rbm12, Rbm43, Rbms3, Reps1, Rgs20, Rhbdd1, Rint1, Rmnd1, Rnf19b, Rnf214, Robo1, RP23-325D10.3, Rrbp1, Rsrc1, Rusc1, Sap30bp, Scml4, Scn5a, Sec24c, Sf3b4, Sgcz, Shc2, Shisa6, Slc12a9,
Slc25a20, Slc25a37, Slc38a11, Slc66a2, Slc7a2, Slco2a1, Slitrk4, Smad2, Smpd3, Srp54b, Srsf12, Stc2, Syne2, Taco1, Tada3, Tbc1d31, Tbc1d5, Tcf7l2, Tenm2, Tlcd4, Tmcc2, Tmed2b, Tmem109, Tmem135, Tmem140,
Tnk2, Tor1aip2, Trappc9, Trp53, Ubr2, Vcl, Vps33a, Wdr75, Wdtc1, Xylb, Zbtb7a, Zc3h7b, Zfhx3, Zfp27, Zfp329, Zfp420, Zfp61, Zfp78, Zfp781b, Zfp784, Zfp804a, Zfp810, Zfp971, Zim1, Zzz3
